Set: CRCGN017_MCF10A.WT.HP_24H:K15
Species: Homo sapiens
Database: Harmonizome dataset Carcinogenome Chemical Perturbation Carcinogenicity Signatures
Description: acrylamide 11.14 um perturbation at 24 h in MCF10A.WT.HP (Carcinogenome)
Set type: small molecule perturbation
Association: gene-small molecule perturbation associations by differential expression of gene following small molecule perturbation
Measurement: gene expression by L1000 assay

Increased expression (14):
- P4HA2 (prolyl 4-hydroxylase subunit alpha 2)
- SNAP25 (synaptosome associated protein 25)
- CNRIP1 (cannabinoid receptor interacting protein 1)
- CXCL2 (C-X-C motif chemokine ligand 2)
- AXIN1 (axin 1)
- UGDH (UDP-glucose 6-dehydrogenase)
- NOL3 (nucleolar protein 3)
- NEFL (neurofilament light chain)
- ERO1A (endoplasmic reticulum oxidoreductase 1 alpha)
- MYBL2 (MYB proto-oncogene like 2)
- NEFM (neurofilament medium chain)
- MGP (matrix Gla protein)
- INTS3 (integrator complex subunit 3)
- STMN2 (stathmin 2)

Decreased expression (21):
SGK1, BAG3, ADI1, S100A8, TARBP1, NPDC1, PCCB, RNF167, TRAPPC3, SLC5A6, DNAJA3, BASP1, HS2ST1, CCND3, SLC7A5, SMC4, VAV1, KAT2A, PSMG1, PSTPIP2, SAYSD1
